Organism: Homo sapiens
Source: Enrichr library LINCS L1000 Chem Pert
Set type: genes differentially expressed after treatment with a drug or compound
Resource: https://clue.io/

Up-regulated or higher (114):
- HES1 (hes family bHLH transcription factor 1)
- KCNK7 (potassium two pore domain channel subfamily K member 7)
- DGCR11 (DiGeorge syndrome critical region gene 11)
- DMWD (DM1 locus, WD repeat containing)
- NFATC3 (nuclear factor of activated T cells 3)
- DNMT3L (DNA methyltransferase 3 like)
- COL8A2 (collagen type VIII alpha 2 chain)
- CCL18 (C-C motif chemokine ligand 18)
- FERRY3 (FERRY endosomal RAB5 effector complex subunit 3)
- KIF18B (kinesin family member 18B)
- ZWILCH (zwilch kinetochore protein)
- ACSF2 (acyl-CoA synthetase family member 2)
- KDM4B (lysine demethylase 4B)
- SLC27A3 (solute carrier family 27 member 3)
- SLC26A1 (solute carrier family 26 member 1)
- CAMK1D (calcium/calmodulin dependent protein kinase ID)
- ARIH1 (ariadne RBR E3 ubiquitin protein ligase 1)
- PRCP (prolylcarboxypeptidase)
- ZXDB (zinc finger X-linked duplicated B)
- CAV2 (caveolin 2)
- TCERG1 (transcription elongation regulator 1)
- DHRS12 (dehydrogenase/reductase 12)
- NPBWR2 (neuropeptides B and W receptor 2)
- CCDC25 (coiled-coil domain containing 25)
- CDHR1 (cadherin related family member 1)
- ADCYAP1 (adenylate cyclase activating polypeptide 1)
- EPOR (erythropoietin receptor)
- TPD52L2 (TPD52 like 2)
- ZWINT (ZW10 interacting kinetochore protein)
- TBC1D31 (TBC1 domain family member 31)
- UTP14A (UTP14A small subunit processome component)
- KIF5C (kinesin family member 5C)
- ST3GAL6 (ST3 beta-galactoside alpha-2,3-sialyltransferase 6)
- ACTG1 (actin gamma 1)
- LAP3 (leucine aminopeptidase 3)
- ARHGEF3 (Rho guanine nucleotide exchange factor 3)
- HOMER2 (homer scaffold protein 2)
- DCAF10 (DDB1 and CUL4 associated factor 10)
- ODAD2 (outer dynein arm docking complex subunit 2)
- EI24 (EI24 autophagy associated transmembrane protein)
- AK2 (adenylate kinase 2)
- BOP1 (BOP1 ribosomal biogenesis factor)
- HSD17B11 (hydroxysteroid 17-beta dehydrogenase 11)
- CA14 (carbonic anhydrase 14)
- SPDEF (SAM pointed domain containing ETS transcription factor)
- GREM2 (gremlin 2, DAN family BMP antagonist)
- CEP76 (centrosomal protein 76)
- RREB1 (ras responsive element binding protein 1)
- SCARB1 (scavenger receptor class B member 1)
- RSU1 (Ras suppressor protein 1)
- CALM1 (calmodulin 1)
- HLF (HLF transcription factor, PAR bZIP family member)
- TMT1A (thiol methyltransferase 1A)
- SPEN (spen family transcriptional repressor)
- COPZ2 (coat protein complex I subunit zeta 2)
- FZD7 (frizzled class receptor 7)
- ABLIM1 (actin binding LIM protein 1)
- HNF4G (hepatocyte nuclear factor 4 gamma)
- ASRGL1 (asparaginase and isoaspartyl peptidase 1)
- CAMK1G (calcium/calmodulin dependent protein kinase IG)
- ARHGAP25 (Rho GTPase activating protein 25)
- ARF6 (ARF GTPase 6)
- DUSP5 (dual specificity phosphatase 5)
- RAD9A (RAD9 checkpoint clamp component A)
- CACNG4 (calcium voltage-gated channel auxiliary subunit gamma 4)
- ADCY3 (adenylate cyclase 3)
- KIFBP (kinesin family binding protein)
- CCKBR (cholecystokinin B receptor)
- C2CD5 (C2 calcium dependent domain containing 5)
- ASGR2 (asialoglycoprotein receptor 2)
- UBQLN2 (ubiquilin 2)
- CERS4 (ceramide synthase 4)
- NOSIP (nitric oxide synthase interacting protein)
- TMEM109 (transmembrane protein 109)
- ANP32A (acidic nuclear phosphoprotein 32 family member A)
- GLP2R (glucagon like peptide 2 receptor)
- GPC1 (glypican 1)
- CBLL1 (Cbl proto-oncogene like 1)
- TJP1 (tight junction protein 1)
- MPC2 (mitochondrial pyruvate carrier 2)
- KIF14 (kinesin family member 14)
- ADCY2 (adenylate cyclase 2)
- CCDC59 (coiled-coil domain containing 59)
- LAMB4 (laminin subunit beta 4)
- GTPBP1 (GTP binding protein 1)
- ITGB5 (integrin subunit beta 5)
- LDLRAD4 (low density lipoprotein receptor class A domain containing 4)
- APOE (apolipoprotein E)
- C11orf71 (chromosome 11 open reading frame 71)
- ATF4 (activating transcription factor 4)
- PLK1 (polo like kinase 1)
- PTK2B (protein tyrosine kinase 2 beta)
- CDH3 (cadherin 3)
- C5 (complement C5)
- CCR9 (C-C motif chemokine receptor 9)
- DDX23 (DEAD-box helicase 23)
- HSPA13 (heat shock protein family A (Hsp70) member 13)
- BCL6 (BCL6 transcription repressor)
- CD44 (CD44 molecule (IN blood group))
- CCL25 (C-C motif chemokine ligand 25)
- ANKRD36BP2 (ankyrin repeat domain 36B pseudogene 2)
- CACNG5 (calcium voltage-gated channel auxiliary subunit gamma 5)
- PMP22 (peripheral myelin protein 22)
- CLEC4A (C-type lectin domain family 4 member A)
- DECR2 (2,4-dienoyl-CoA reductase 2)
- ANKRA2 (ankyrin repeat family A member 2)
- RNH1 (ribonuclease/angiogenin inhibitor 1)
- APEH (acylaminoacyl-peptide hydrolase)
- POU5F1P4 (POU class 5 homeobox 1 pseudogene 4)
- BTBD2 (BTB domain containing 2)
- CCR3 (C-C motif chemokine receptor 3)
- ERLIN1 (ER lipid raft associated 1)
- TRIM13 (tripartite motif containing 13)
- PAGR1 (PAXIP1 associated glutamate rich protein 1)

Down-regulated or lower (93):
- DLGAP1 (DLG associated protein 1)
- FZD2 (frizzled class receptor 2)
- KAT7 (lysine acetyltransferase 7)
- ITGA2 (integrin subunit alpha 2)
- PLPP1 (phospholipid phosphatase 1)
- PIGF (phosphatidylinositol glycan anchor biosynthesis class F)
- IGF1R (insulin like growth factor 1 receptor)
- ETF1 (eukaryotic translation termination factor 1)
- PPP2R5D (protein phosphatase 2 regulatory subunit B'delta)
- JMJD7 (jumonji domain containing 7)
- CREBBP (CREB binding lysine acetyltransferase)
- H2AC4 (H2A clustered histone 4)
- AMPD2 (adenosine monophosphate deaminase 2)
- CALU (calumenin)
- ADAMTS7 (ADAM metallopeptidase with thrombospondin type 1 motif 7)
- ZNF10 (zinc finger protein 10)
- ID4 (inhibitor of DNA binding 4)
- ZFAND5 (zinc finger AN1-type containing 5)
- AP1S1 (adaptor related protein complex 1 subunit sigma 1)
- RECK (reversion inducing cysteine rich protein with kazal motifs)
- EED (embryonic ectoderm development)
- AGPAT1 (1-acylglycerol-3-phosphate O-acyltransferase 1)
- PVALB (parvalbumin)
- LRP3 (LDL receptor related protein 3)
- CBR3 (carbonyl reductase 3)
- ITCH (itchy E3 ubiquitin protein ligase)
- NRG1 (neuregulin 1)
- DDX4 (DEAD-box helicase 4)
- GAS2 (growth arrest specific 2)
- IL16 (interleukin 16)
- TOX (thymocyte selection associated high mobility group box)
- BRD3OS (BRD3 opposite strand)
- PPID (peptidylprolyl isomerase D)
- SLC30A4 (solute carrier family 30 member 4)
- IQCH (IQ motif containing H)
- PRPF18 (pre-mRNA processing factor 18)
- PVR (PVR cell adhesion molecule)
- IREB2 (iron responsive element binding protein 2)
- PPIC (peptidylprolyl isomerase C)
- KLHL22 (kelch like family member 22)
- DPY19L2P2 (DPY19L2 pseudogene 2)
- IQSEC3 (IQ motif and Sec7 domain ArfGEF 3)
- TGM1 (transglutaminase 1)
- KLHL23 (kelch like family member 23)
- ADGRA2 (adhesion G protein-coupled receptor A2)
- NRIP2 (nuclear receptor interacting protein 2)
- ABI2 (abl interactor 2)
- TFAP2A (transcription factor AP-2 alpha)
- PPIB (peptidylprolyl isomerase B)
- AUP1 (AUP1 lipid droplet regulating VLDL assembly factor)
- ITGB4 (integrin subunit beta 4)
- GLRX (glutaredoxin)
- TGM2 (transglutaminase 2)
- RPL39L (ribosomal protein L39 like)
- PSMD10 (proteasome 26S subunit, non-ATPase 10)
- HLA-DMA (major histocompatibility complex, class II, DM alpha)
- PDPK1 (3-phosphoinositide dependent protein kinase 1)
- ABCC6 (ATP binding cassette subfamily C member 6)
- DNPH1 (2'-deoxynucleoside 5'-phosphate N-hydrolase 1)
- CRISP3 (cysteine rich secretory protein 3)
- KNG1 (kininogen 1)
- SKIC2 (SKI2 subunit of superkiller complex)
- NR2E3 (nuclear receptor subfamily 2 group E member 3)
- XBP1 (X-box binding protein 1)
- ADRA1A (adrenoceptor alpha 1A)
- MBNL1 (muscleblind like splicing regulator 1)
- MYO1F (myosin IF)
- CRB1 (crumbs cell polarity complex component 1)
- KCNA6 (potassium voltage-gated channel subfamily A member 6)
- CCR1 (C-C motif chemokine receptor 1)
- DCAF8 (DDB1 and CUL4 associated factor 8)
- CSGALNACT2 (chondroitin sulfate N-acetylgalactosaminyltransferase 2)
- DMAC2 (distal membrane arm assembly component 2)
- GABBR1 (gamma-aminobutyric acid type B receptor subunit 1)
- PTPN13 (protein tyrosine phosphatase non-receptor type 13)
- GFRA2 (GDNF family receptor alpha 2)
- BZW1 (basic leucine zipper and W2 domains 1)
- KNOP1 (lysine rich nucleolar protein 1)
- AGPAT4 (1-acylglycerol-3-phosphate O-acyltransferase 4)
- MOCS2 (molybdenum cofactor synthesis 2)
- ATP2A3 (ATPase sarcoplasmic/endoplasmic reticulum Ca2+ transporting 3)
- DKFZP434A062 (uncharacterized LOC26102)
- ANGPT2 (angiopoietin 2)
- AADAC (arylacetamide deacetylase)
- CRK (CRK proto-oncogene, adaptor protein)
- MELK (maternal embryonic leucine zipper kinase)
- PGAM1 (phosphoglycerate mutase 1)
- ELP5 (elongator acetyltransferase complex subunit 5)
- NRIP3 (nuclear receptor interacting protein 3)
- KDELR2 (KDEL endoplasmic reticulum protein retention receptor 2)
- ADCY9 (adenylate cyclase 9)
- LINC01565 (long independently transcribed non-coding RNA 1565)
- TOX4 (TOX high mobility group box family member 4)

Gene set: CPC001 HCC515 6H-pd 407824-10.0
